Organism: Homo sapiens
Source: Harmonizome dataset Carcinogenome Chemical Perturbation Carcinogenicity Signatures
Set type: small molecule perturbation
Association: gene-small molecule perturbation associations by differential expression of gene following small molecule perturbation
Measurement: gene expression by L1000 assay

Increased expression (57):
ABCC5, PPARG, CLPX, GNAI1, MAMLD1, CCDC85B, CBR3, LOXL1, E2F2, CDPF1, PCK2, MLLT11, TXNRD1, BTK, NUDT9, MTHFD2, TIAM1, FASTKD5, JADE2, GPER1, PRKCH, TIPARP, LCN2, RALB, CNPY3,
RXYLT1, ANAPC1, CTSL, INPP1, GARRE1, AARS1, SYNE2, PLS1, LOC124907782, CCND1, PHGDH, HLA-DRA, DDB1, STAT5A, ADH5, CHN1, CCNF, MCM3, IFI27, AHR, ABHD4, ZNF318, CYP27A1, BAD, SLC43A1,
PIP5K1B, TTLL4, SDHB, MMAB, IARS1, GAA, SLC30A10

Decreased expression (65):
- ANKRD10 (ankyrin repeat domain 10)
- PPP2R3C (protein phosphatase 2 regulatory subunit B''gamma)
- PLK1 (polo like kinase 1)
- ADI1 (acireductone dioxygenase 1)
- SLC35F2 (solute carrier family 35 member F2)
- FBXL12 (F-box and leucine rich repeat protein 12)
- SLC7A5 (solute carrier family 7 member 5)
- NT5DC2 (5'-nucleotidase domain containing 2)
- LDHD (lactate dehydrogenase D)
- PCNA (proliferating cell nuclear antigen)
- ARID5B (AT-rich interaction domain 5B)
- RGS2 (regulator of G protein signaling 2)
- ZNF274 (zinc finger protein 274)
- DSG2 (desmoglein 2)
- PKIG (cAMP-dependent protein kinase inhibitor gamma)
- TCTN1 (tectonic family member 1)
- CHMP4B (charged multivesicular body protein 4B)
- CNDP2 (carnosine dipeptidase 2)
- GNAS (GNAS complex locus)
- HMGCS1 (3-hydroxy-3-methylglutaryl-CoA synthase 1)
- CAB39 (calcium binding protein 39)
- ERBB2 (erb-b2 receptor tyrosine kinase 2)
- FDFT1 (farnesyl-diphosphate farnesyltransferase 1)
- CHIC2 (cysteine rich hydrophobic domain 2)
- ZW10 (zw10 kinetochore protein)
- ALDOC (aldolase, fructose-bisphosphate C)
- BZW2 (basic leucine zipper and W2 domains 2)
- NMRK2 (nicotinamide riboside kinase 2)
- SHARPIN (SHANK associated RH domain interactor)
- WDR76 (WD repeat domain 76)
- DNAJC15 (DnaJ heat shock protein family (Hsp40) member C15)
- GRWD1 (glutamate rich WD repeat containing 1)
- THAP1 (THAP domain containing 1)
- POLG2 (DNA polymerase gamma 2, accessory subunit)
- NPDC1 (neural proliferation, differentiation and control 1)
- SQOR (sulfide quinone oxidoreductase)
- KLHL21 (kelch like family member 21)
- EDEM1 (ER degradation enhancing alpha-mannosidase like protein 1)
- STAMBP (STAM binding protein)
- CENPT (centromere protein T)
- CDC42SE1 (CDC42 small effector 1)
- RNF167 (ring finger protein 167)
- ATP6V1D (ATPase H+ transporting V1 subunit D)
- SLC3A1 (solute carrier family 3 member 1)
- BPHL (biphenyl hydrolase like)
- SPAG4 (sperm associated antigen 4)
- BAK1 (BCL2 antagonist/killer 1)
- ZNF816 (zinc finger protein 816)
- SMNDC1 (survival motor neuron domain containing 1)
- PMCH (pro-melanin concentrating hormone)
- HEMK2 (HemK methyltransferase 2, ETF1 glutamine and histone H4 lysine)
- CCDC106 (coiled-coil domain containing 106)
- SMARCD2 (SWI/SNF related BAF chromatin remodeling complex subunit D2)
- CYB561D2 (cytochrome b561 family member D2)
- CNOT3 (CCR4-NOT transcription complex subunit 3)
- POLR2I (RNA polymerase II subunit I)
- MRPL44 (mitochondrial ribosomal protein L44)
- TSEN2 (tRNA splicing endonuclease subunit 2)
- CDCP1 (CUB domain containing protein 1)
- DERL2 (derlin 2)
- GRINA (glutamate ionotropic receptor NMDA type subunit associated protein 1)
- RBM48 (RNA binding motif protein 48)
- PFKP (phosphofructokinase, platelet)
- ARMCX3 (armadillo repeat containing X-linked 3)
- CRIPT (CXXC repeat containing interactor of PDZ3 domain)

Gene list: CRCGN011_HEPG2_24H:H01
2-aminoanthraquinone 39.4 um perturbation at 24 h in HEPG2 (Carcinogenome)
